Organism: Homo sapiens
Source: ChEA3 benchmark signatures
Content: genes that go up after a single transcription factor is knocked out, knocked down or overexpressed (GEO study)

Genes (238):
CYB561A3, POLR2J, IFNGR2, CUTA, PFN2, TNS3, SERINC3, SRP14, HTN1, SERPINH1, ARCN1, TMEM138, LACTB2, PLOD3, AP2S1, USP11, MPZ, NHP2, IL1RAP, CCN3, ATP5PB, IGSF11, MFSD12, SNRPC, TMEM109,
RNASEK, NDUFS5, CTSA, VKORC1, AUH, CALR, ARPC1A, PABPC1, GARS1, RPSA, COPS7A, TRIM44, TRIAP1, NDUFB11, LINC00520, STXBP1, PSAP, DIABLO, NDUFA12, GPNMB, HSP90B1, PTTG1IP, ABHD14B, ATP6V0B, CERT1,
VPS25, RCC2, CNP, PUDP, TBC1D7, MAP3K3, RPS19, MLEC, YWHAB, PGAM1, SUSD6, ADM, EIF3CL, VAT1, WASHC2C, PPT1, TOMM6, OSBPL9, RPS4X, DDX21, EIF4A2, SLC7A5, YWHAG, MT-CO1, GDF15,
TIMP3, SEC11A, FSTL1, PFKM, COX7A2L, BTG1, RPN2, GAGE12E, ATP6V0C, SASH1, SAT1, ATP6V0D1, EI24, SLC11A2, MAP1LC3B, ALDH9A1, MITF, ISCU, NECAP1, WDR82, NDUFA3, SLC3A2, SEC31A, M6PR, RPL36A,
RAB5B, STX7, SLC38A2, ZNF706, NME1, AHCY, HIGD2A, DYNC1LI2, IPO13, LAMC1, OCA2, BOLA2, RRM2, TMEM14C, EEF1B2, SRPX, GPI, TNFRSF21, CHCHD10, OLFML2B, PPTC7, MAFB, PRAME, NDUFA13, RTL6,
AP3S1, PTDSS1, CD59, SH3BP4, CDKN1B, TRIB2, EMC4, RAB38, TOMM20, RPS26, ACTN4, TENT5A, DDIT4, BLOC1S5, AGPAT1, SPCS1, HEXB, ATP6V1E1, RPL7L1, APOLD1, ZNG1A, GET3, DCT, TP53INP2, NDUFS3,
GSTP1, MAP7D2, SDHA, CNPY2, GLB1, CYFIP1, ZMAT2, EPAS1, NCK2, TMX2, TFRC, MFSD1, MAFF, ENPP2, ALG6, DVL3, MXI1, TOMM7, RPL29, ATP6V1G1, TMSB10, DANCR, GALNT11, RRAGD, MLPH,
COX7A2, RPLP0P6, ANAPC5, MARCKSL1, GABARAP, PMEL, SS18L1, CHCHD2, NME4, SDC4, RPL32, RPS27, ATP5F1B, RTL8C, TIMP2, ATP6V1F, SLC16A6, ANAPC13, QARS, PPIC, ADIPOR2, MGAT5, BAMBI, TM9SF2, FUCA2,
UBE2E1, WIPI1, OTUD6B-AS1, AK3, S100A1, CIAO2A, CERK, NDUFB9, NDUFAB1, LHFPL2, MYH10, SPRY4, MIMS2, PGM1, FBXO7, SNHG16, SDHAP1, TMBIM6, RAB5C, EDNRB, ATP5F1C, SLC35B2, TIMP1, FTO, HDAC1,
BHLHE40, CHMP3, CKAP4, OLFML2A, CD63, GAGE5, SDCBP, IGF2R, UQCRQ, ATP2A2, ERBB3, ATP5MC1, JTB

Experiment: PAX3 KD HUMAN GSE16249 CREEDSID GENE 2757 UP
